Organism: Homo sapiens
Source: Harmonizome dataset LINCS L1000 CMAP Chemical Perturbation Consensus Signatures
Set type: small molecule perturbation
Association: gene-small molecule associations by differential expression of gene following small molecule perturbation
Measurement: gene expression by L1000 assay

Increased expression (249):
MMP12, AGL, ZNF430, SREK1IP1, RYBP, DEPTOR, SNX7, PLSCR4, CHD9, PELI2, RNF13, ARID3A, SH3PXD2A, FAIM, PDCL, MYLK, MAGEH1, THBS2, LHPP, RNF170, ANGPTL2, DICER1, FAM50B, FPR1, RPS24,
GUCY1B1, SLC2A1, RAB33A, SYF2, GRAMD4, SLC8A2, AVIL, ZNF124, RPL9, TSFM, RPS7, TMEM260, MOCS1, FCHO1, RPL27A, JUP, ERO1A, ST18, ANKRD6, NFASC, PPP1R11, TNFAIP6, PTGDR2, RPL27, ZNF423,
FAM32A, PID1, NLRP3, CDK14, ADAMTS5, TASL, CLIC2, PMAIP1, C3AR1, SLC10A3, APOL1, CCL11, ZNF395, UBXN7, ATF1, KRAS, VPREB1, FMR1, DUSP22, APPBP2, KCNJ2, NCOA3, PITX2, LDLRAD4, MAN2A2,
ARHGAP5, CCND1, WWOX, LRRC32, EVI5, DLK1, H6PD, MEIS1, WNT5A, ENTPD1, TREM1, PFN2, GALNT1, CYRIA, SYNDIG1, TMF1, TSC22D2, KAT6A, ELAVL4, IL4R, RIMBP2, AK4, PRRG4, UFL1, CHMP1B,
EFCAB14, NINJ2, TWF1, SIK2, VPS13C, KCNJ8, SERPING1, DAAM2, MYH11, RPS23, ATP11B, YPEL5, PNRC1, MRAP, IRF4, FGF7, P2RX1, DNM1L, DOK5, VAV3, RAB31, CLPX, NFAT5, MAN1A1, UNC5B,
STMN2, ZNF224, COMMD8, ZC2HC1A, SERPINB1, VCAN, OR7A5, TLR1, ZFPM2, DYNC1I1, MRPS22, DACT1, NR1D2, GYG1, STAP2, PDLIM3, COL15A1, SCGB2A1, PRUNE2, LAMTOR3, BACH1, IL7, PER2, TBXA2R, SULF1,
SPIN1, RNF128, IDS, RAP2A, JUND, DHDDS, IGSF6, UBE2J1, ASPN, OPHN1, MTM1, BCAS2, PSME3IP1, ZNF44, CEBPE, GJB1, STK38L, RASA2, RALGDS, TLN2, MAN1A2, RPS18, NPY, RGL1, FBN1,
LGR4, KAT6B, TXNL1, PLCB4, KIF3A, PLPBP, LY96, TBC1D8B, ALDOC, MARCKS, MFAP5, ZCCHC10, GPSM2, ANKRD46, PRR5L, PFDN4, FRMD4B, C2, PDGFRA, ABI1, KHDRBS3, ERLIN2, SOD2, GGH, SAMSN1,
MAG, MAP9, P2RY13, COX11, PLPP3, MOG, COL11A1, SRPRB, ENC1, TSPAN31, HBP1, AGTPBP1, LMBRD1, TMEM176B, PIK3CG, SIAH1, SLC26A2, RBM8A, CD14, CLIP3, PSMD7, BANK1, SPATA7, INHBC, EPB41L4B,
CHN2, LRRC37A3, CRYBG3, VSNL1, BICD1, GCLC, LRP8, CNKSR1, PCCA, ARID4A, LRRK1, TMEM176A, SVIL, JAG1, RCBTB2, SCD5, RNF44, DCUN1D1, QPRT, NIPSNAP3B, PABPC4, CFL1, KLHL27, DDR2

Decreased expression (481):
IL3, TIMM22, PGC, DISC1, PTTG2, OMP, GSC2, GCM2, TEX12, CHIA, SLC25A42, GUCY2D, APLP2, NPBWR2, ZNF41, H4C7, CCDC70, GALR1, SEPTIN2, OR2J3, GABRG3, DLX4, PARP11, H2AC13, GSPT1,
H3C1, NPHP1, SEMA4F, COL19A1, LINC00588, KAZALD1, H2BC14, KRTAP2-4, WNT3, PI15, H2AC14, PTTG1IP, IL9, IRX5, EXT1, CDKL5, ZBTB33, SLC39A1, ANAPC1, FOXC2, PAX4, CD151, MGAT5, RXFP3, TRAF2,
ZNF80, IFNA2, IL2, MTNR1A, OTUD7B, GHRH, SSTR1, DAP3, ATAD5, PARD6B, NCAPH, NKX2-5, TMX2, TUFM, ENO1, NPM3, HTR1A, KITLG, TRIP13, FOXD2, NAGPA, PSME4, HCN4, NDUFS6, COX8A,
LBX1, H4C1, SCAMP3, CNTN5, PRMT8, COASY, H2BC17, ZNF391, CDK5RAP1, MTMR10, H3-4, GRIN2D, PSME3, ST8SIA2, HTR1D, CCT3, CLCA3P, IFNA1, IL17A, KCNE1, SPICE1, RAB5IF, MSX2, AVPR2, COL9A3,
NPVF, FOXD3, SLC5A4, SPTBN5, SNTA1, IL4, FAT1, KRT81, NELL2, TSBP1, TNP2, CYB561D2, RNF17, NOX3, POLA2, FEZ1, KIRREL1, AMHR2, RSAD1, MMP20, BTBD18, FAM66D, HOXC13, CPAP, RAB9BP1,
PRDM8, ARIH2, CHML, NDUFAF3, MIA, POU1F1, CFAP68, POM121L2, RGR, ARNT2, RPS2, CHRNE, ZNF208, PKD2L2, LMAN1L, RHOA, CIDEA, ADGRG6, RBMXL2, HNRNPAB, CARS2, TSPAN32, POU3F1, GRM7, ZNF771,
PAPOLB, SLC49A3, OR1A1, IFNA5, C11orf16, ARR3, DGKE, C3orf52, RCVRN, H1-4, H2BC15, BMPR2, BTG2-DT, EFNA2, WDR4, WIF1, B4GALT3, MIA2, OR10C1, NRDE2, RFPL1, DUS2, GDAP1, CC2D2B, B3GALT1,
FAM135A, DEXI, KNL1, NPHS1, PVT1, ACTR5, IRX4, VENTXP1, TRAF4, LIM2, DTYMK, RPN2, FGF23, LYPD3, GNAT3, CCNK, KCNC4, SUPT16H, METTL16, RAD52, RPL23AP32, SOX21, CTAGE11P, POP1, MCM3AP,
KCNJ10, TTLL4, INSL6, SEMA7A, LOC202181, S1PR5, BCAN, SFMBT1, AGMAT, GPR68, H1-3, PLEKHH3, H1-1, SEC14L1P1, CCL23, LGALS13, GPD2, H2BC3, TEDC2, RPL13P5, GEMIN4, C11orf21, EPHA7, MLN, POLR2D,
KLF15, SH3BGRL3, BMP7, CENPA, NUP188, ALOX15B, TRIM46, ACTL7B, SLC5A6, SNTG2, H1-5, ZNF460, NTN1, ADGB, ZNF334, RARS2, PHF10, PFDN2, DNAH9, FOXN1, PCDHA6, NDC1, DNA2, MYBL1, CTPS2,
GPR25, AMBN, FAM86C1P, MOS, HNRNPD, TLX3, WNT1, COPS7B, OR2F2, HNRNPA3P1, SNF8, ABCB8, GPRC5C, ALDH3B2, HNRNPA2B1, SLC3A2, COQ6, ZNF613, KCNH1, ZNF407, LINC03124, IFNA8, TDRKH, KRT33B, CASZ1,
BLVRB, CHST10, SOX5, ADRA1B, DIAPH1, SNRPD3, ULBP1, GALR3, CHST8, CIB2, MALL, VWA7, FUS, KRT4, LLPH, USP39, ZNF205-AS1, ZIC4, KCNV2, COL13A1, TUBG1, CST5, LRIT1, LENEP, BTNL2,
OR7A17, STYK1, PTH, HLA-DMA, PPP4R2, TARP, SPINK5, NCAPD3, TRPM8, KIF5C, CDT1, ASMTL-AS1, SCRT1, SAE1, ARHGEF26, PRSS50, GRAP, SNAPC2, GNGT1, GRHPR, TCOF1, AGBL3, ELOA2, NUP155, WRN,
PDE6C, CCT5, CLDN6, ZFP2, AUP1, KRT37, CCNJ, PRPS1L1, HNRNPM, ZNF638, GJA5, HMGN1, GLOD4, CALML5, DMP1, PRKAA2, CAMK1G, CHAD, GRIA1, NFATC2IP, SUSD5, ASTN1, CATSPERG, RPS6KA6, LCN1,
ATP4B, FAM13C, FXYD5, MLANA, SPO11, SLC8A1, EIF2B4, B3GALT5, HHLA2, MTRF1L, RASA1, SEMA3E, AKT1, UBP1, BFSP2, TEX28, DDX25, YKT6, TNFRSF12A, DAP, ASMT, CNOT9, PRUNE1, CADM4, SEMA3D,
CLK2, TRMT44, RECQL5, TAS2R3, ATP6V0A4, POU3F3, TLL1, CELSR3, SRM, GPR39, UTS2, LHX2, UTP6, RHBDD3, OR7C1, EIF4A1, NDUFA2, HLCS, KRT31, MAP3K10, SLC25A31, GSK3A, FKBP10, UBE2I, ULK4,
USP21, LATS1, UXS1, KLRD1, CASC3, RAB30, KISS1, PAX3, TRPM1, DOT1L, ANKEF1, RPL12, KRTAP4-7, RAB11FIP5, SERHL2, CCAR2, SYNGR4, FLNB, TAS2R7, PCDHA10, NOS1, G6PC3, ANXA5, NF2, CDH7,
BTC, DTNA, SOX11, TMED9, SMPDL3B, TLX1, SYMPK, KDM4D, BTRC, PKMYT1, KLRG1, GLRA3, WDR62, RBL1, CHRNA5, CCL25, TEX261, TBX10, ZNF674, GRIK1, ZNF234, NTN3, SLC4A10, IKZF3, SDHA,
HNRNPU, NEUROG2, IL23A, PSORS1C1, OR11A1, SNRNP200, GARNL3, PITPNM3, COL9A1, MRM2, PRPF19, CCDC181, SRSF3, CHAF1A, ASCL2, TRIP12, DPF1, PSMB5, NPFFR1, SLC25A23, LOC283683, ANKRD36BP2, GFOD3P, GCNT2, TBCD,
PCDHB8, WDR25, TNN, CDC25A, PRPF3, PPP4R4

Gene list: BRD-K75007044
